Organism: Homo sapiens
Source: Enrichr library LINCS L1000 Chem Pert
Set type: genes differentially expressed after treatment with a drug or compound
Resource: https://clue.io/

Up-regulated or higher (32):
ALPG, TFCP2, MAGEB2, PLXNB1, DTNB, BICC1, NPY, CHPF2, TCF20, SLC29A1, PPP1CC, NRG1, ABHD6, AQP1, SRGN, ITPR1, BAX, MFNG, CPNE6, ITGB4, KERA, SLC5A6, KLF3-AS1, UTP25, BNIP3,
ATP6V0A2, CD68, TRAF5, DNAJC9, ARHGAP35, PDE4DIP, ITIH3

Down-regulated or lower (81):
- ABCA2 (ATP binding cassette subfamily A member 2)
- ABHD2 (abhydrolase domain containing 2, acylglycerol lipase)
- ABL1 (ABL proto-oncogene 1, non-receptor tyrosine kinase)
- ACO2 (aconitase 2)
- ADD3 (adducin 3)
- ADM (adrenomedullin)
- ADRA1A (adrenoceptor alpha 1A)
- AKR1C3 (aldo-keto reductase family 1 member C3)
- AKTIP (AKT interacting protein)
- ALDH7A1 (aldehyde dehydrogenase 7 family member A1)
- ALDH9A1 (aldehyde dehydrogenase 9 family member A1)
- ANKRD12 (ankyrin repeat domain 12)
- ARHGEF7 (Rho guanine nucleotide exchange factor 7)
- ASB4 (ankyrin repeat and SOCS box containing 4)
- ATP2A2 (ATPase sarcoplasmic/endoplasmic reticulum Ca2+ transporting 2)
- B3GALT1 (beta-1,3-galactosyltransferase 1)
- BMAL1 (basic helix-loop-helix ARNT like 1)
- BNC2 (basonuclin zinc finger protein 2)
- BPIFA1 (BPI fold containing family A member 1)
- BUB1 (BUB1 mitotic checkpoint serine/threonine kinase)
- C14orf93 (chromosome 14 open reading frame 93)
- CALHM2 (calcium homeostasis modulator family member 2)
- CALM1 (calmodulin 1)
- CAPRIN2 (caprin family member 2)
- CASKIN2 (CASK interacting protein 2)
- CASP2 (caspase 2)
- CCL18 (C-C motif chemokine ligand 18)
- CCR3 (C-C motif chemokine receptor 3)
- CD81 (CD81 molecule)
- CDK1 (cyclin dependent kinase 1)
- CLEC1B (C-type lectin domain family 1 member B)
- CLN3 (CLN3 lysosomal/endosomal transmembrane protein, battenin)
- CLPP (caseinolytic mitochondrial matrix peptidase proteolytic subunit)
- CRB1 (crumbs cell polarity complex component 1)
- CRY2 (cryptochrome circadian regulator 2)
- DAG1 (dystroglycan 1)
- DNASE2 (deoxyribonuclease 2, lysosomal)
- DPF2 (double PHD fingers 2)
- DPY19L2P2 (DPY19L2 pseudogene 2)
- DUSP2 (dual specificity phosphatase 2)
- EGR1 (early growth response 1)
- ELAVL4 (ELAV like RNA binding protein 4)
- ENPP1 (ectonucleotide pyrophosphatase/phosphodiesterase 1)
- EP300 (EP300 lysine acetyltransferase)
- EPRS1 (glutamyl-prolyl-tRNA synthetase 1)
- ERAP1 (endoplasmic reticulum aminopeptidase 1)
- ERGIC3 (ERGIC and golgi 3)
- EYA2 (EYA transcriptional coactivator and phosphatase 2)
- FAM184A (family with sequence similarity 184 member A)
- FBLN1 (fibulin 1)
- FBXL5 (F-box and leucine rich repeat protein 5)
- FGFR2 (fibroblast growth factor receptor 2)
- FYN (FYN proto-oncogene, Src family tyrosine kinase)
- GINS2 (GINS complex subunit 2)
- GNG5 (G protein subunit gamma 5)
- HLTF (helicase like transcription factor)
- ITGA2 (integrin subunit alpha 2)
- KCND3 (potassium voltage-gated channel subfamily D member 3)
- KIR3DX1 (killer cell immunoglobulin like receptor, three Ig domains X1 (pseudogene))
- KRT4 (keratin 4)
- LOC100170939
- METRN (meteorin, glial cell differentiation regulator)
- METTL4 (methyltransferase 4, N6-adenosine)
- MISP (mitotic spindle positioning)
- NFIB (nuclear factor I B)
- NOC2L (NOC2 like nucleolar associated transcriptional repressor)
- NOL3 (nucleolar protein 3)
- NUCB2 (nucleobindin 2)
- PIK3C2B (phosphatidylinositol-4-phosphate 3-kinase catalytic subunit type 2 beta)
- PLS1 (plastin 1)
- PPP1R17 (protein phosphatase 1 regulatory subunit 17)
- PSMD2 (proteasome 26S subunit ubiquitin receptor, non-ATPase 2)
- RASA1 (RAS p21 protein activator 1)
- RASGRP2 (RAS guanyl releasing protein 2)
- RPAP1 (RNA polymerase II associated protein 1)
- SKIC2 (SKI2 subunit of superkiller complex)
- SLC35F6 (solute carrier family 35 member F6)
- TBP (TATA-box binding protein)
- TP53 (tumor protein p53)
- USP14 (ubiquitin specific peptidase 14)
- ZDHHC6 (zDHHC palmitoyltransferase 6)

Set: CPC018 PHH 24H-papaverine hydrochloride-10.0
